Organism: Homo sapiens
Source: Enrichr library LINCS L1000 Chem Pert
Set type: genes differentially expressed after treatment with a drug or compound
Resource: https://clue.io/

Up-regulated or higher (48):
KCND3 CDH3 PYCR3 ATP2C1 CGA LHCGR ABCA2 DCAF8 CLN8 ITGA2B HSPA13 PLEKHH3 MPP3 ABCA5 CXCR5 BNIP3 PRDM16 C6orf62 PPP2R5D DPT ATG4A INTS9 CROCC PPFIBP2 TXNRD1
KCNK7 NPAS2 DTNA ITCH NCAPD2 PPIA RBCK1 NPR2 VAMP1 ARHGEF3 IDH3A TM4SF1 PRPF18 NPR3 HRC P2RY2 HAVCR1 ALX3 IFT122 BIN3-IT1 ABCA6 RPA2 GAA

Down-regulated or lower (41):
HEATR1, GRTP1, CD55, GRK4, NHLRC2, CLN5, BTBD3, HLF, KAZALD1, ASGR2, RRN3, ALDH3B1, BLK, DUSP26, LTA, AK2, EZR, RMC1, GREM2, TNFRSF21, DCTN5, DENR, FAM13B, FCAR, KANSL2,
ARL2BP, DOCK9, ARPP19, NR5A1, IDUA, BRCA2, PPP2R3C, CCDC81, CLTB, APOBEC3A, SGF29, ATXN7L1, CAP2, CD164, ADD3, CD53

Set: CPC006 RMUGS 6H-bms 191011-10.0
